Gene set: LRRC4
Species: Homo sapiens
Database: Harmonizome dataset LINCS L1000 CMAP CRISPR Knockout Consensus Signatures
Description: leucine rich repeat containing 4. This gene is significantly downregulated in primary brain tumors. The exact function of the protein encoded by this gene is unknown. [provided by RefSeq, Jul 2008] (NCBI Entrez Gene Database, 64101)
Link: https://ncbi.nlm.nih.gov/gene/64101
Set type: gene perturbation
Association: gene-gene associations by differential expression of gene A following perturbation of gene B
Measurement: gene expression by L1000 assay

Increased expression (250):
ADO, QPCT, DLK1, ALCAM, PTCH1, NPY1R, EEF1A2, SLC5A6, NELL2, EGR2, NEFH, SELL, MATN2, VCL, OLFM1, NES, ANXA6, BRCA1, SORD, SRC, BEX3, NIBAN1, BEX1, NEBL, CDH3,
ADAT1, SYNM, PBX1, MFAP3L, RAD23B, SLC7A5, TCN1, SORL1, TIMP1, OLFM4, GREB1, CADPS2, WFDC1, PNMA8A, TSPYL5, SNCA, TM9SF3, MMP7, MYBL1, SEZ6L2, CXCL12, RRAGA, NUCKS1, PDIA3, ZNF274,
RFC5, EIF5A, HBB, ITM2A, LGALS1, STK10, ALDH1A2, PRKCA, CEP15, TNFSF13B, LGALS13, TMEM158, ATP1A1, SFRP1, AZGP1, PACSIN3, LTA4H, NTRK2, BAX, ADRA2A, TGM2, C7, HPGD, COL7A1, NKX2-2,
TARP, NTS, TMX4, SRPX, NLGN4X, FGR, ZFP36L1, TXLNA, GAPDH, DEGS1, CCDC47, GPM6B, PLAT, SIDT2, PIP5K1B, GSDME, CELSR2, PHLDA1, FASN, LMNB1, IRS2, GABRP, CHRDL1, PADI2, ARHGAP6,
ALDH5A1, PEG3, STON1, LSM5, KARS1, TFAP2C, FCN1, TYRP1, AKT3, RNF128, SEMA5A, PRKDC, EIF4B, KCNJ16, CTSW, PDZK1IP1, ARID4A, TOMM20, IL13RA2, TAL1, TARBP1, PPBP, HS3ST1, TGFA, WNT5A,
FLNA, FGF13, FXYD6, RNF144A, L1CAM, SLC25A15, GANAB, SLC24A3, IARS1, RCAN1, STXBP2, C1orf115, PPM1H, PDE8B, XYLT1, MLPH, DNAJA3, TCF7, GOLGA8A, PRG2, GSPT2, RAB21, G3BP2, CPA3, SERPINA1,
GYPC, TRIB2, BCL2A1, XPOT, DLG5, SEMA4C, NME4, ACP3, TACSTD2, SPARC, GNAQ, P4HB, PARM1, TESC, FABP7, RET, UGT2B28, CCNF, OXTR, TMEM268, ID4, TLE4, FOXM1, TP63, PCSK1N,
FNBP1, METRN, SHCBP1, CPVL, SMARCA2, FUS, JAKMIP2, G6PD, CLC, SLITRK5, KCNK3, NAP1L1, CHST11, RASSF2, IMPDH2, A2M, KANK2, SLC25A37, RADX, LBH, CDC25B, EDNRB, PRKD3, NQO2, CSE1L,
CAND1, XK, ATP5MC2, NETO2, PRF1, LPGAT1, TTC19, PCYOX1L, CCNG1, PLP1, SPINK2, SOX10, ADCY3, LAPTM4B, HMG20B, HERC5, PGAP3, AMPH, POMZP3, SRPRA, LGALS3BP, PCCB, RMND5A, TAF15, COCH,
GOLGA8H, CD96, SPAG16, LMOD1, TIMM17B, RNF187, DHFR, IARS2, IRAK1, CPS1, AMIGO2, PDZD8, ERP29, KAT7, MNDA, ATRAID, R3HDM2, FADS1, RETREG3, XPO7, LONP1, PGAP1, LITAF, CDC42SE1, SYNE2

Decreased expression (249):
F2RL1, CXCL8, PLA2G2A, CA12, H1-2, CD9, LRRC17, CFB, CA2, KLF6, CCN2, H2BC12, MT1E, AMDHD2, MIR22HG, LOX, FOXG1, CMAHP, COMP, CCNG2, PCK1, MRPL18, MYB, CP, EMP1,
AK1, MECOM, H2BC9, GADD45A, POSTN, SERPINB2, CXCL10, H2BC5, H2AC6, BIK, SPINK1, ALDH7A1, AKAP9, GLUL, TMEM126B, SERPINB1, MT1G, MAP7, JMJD6, RIDA, SERPING1, HMOX1, SFRP4, LOXL1, CEL,
PERP, TMPRSS4, EVI2A, AKR1C3, NNMT, LGALS4, FKBP11, POLR2D, ELN, CACNA1A, TCL1A, THBS4, ABHD3, EMX2, ASPH, AKR1C2, NR4A2, VAMP5, MYO6, ASPN, POLDIP2, PMAIP1, VTCN1, PHACTR2, CXCL2,
CITED2, MT1M, MYC, MPC1, CREB1, ANKRD12, MNAT1, RARRES2, TPPP3, SPRR1A, EFEMP1, TAGLN, HSPA6, GPRC5A, AKAP8, EZR, PEG10, SLIT2, CXCL14, AAMDC, INHBA, LGALS2, CLEC2B, SYNE3, CASP4,
GSTA1, SST, SIX1, ZNF423, SMPDL3A, MVP, C1RL, KCTD5, SELENOP, MPC2, GAB2, CHORDC1, ASS1, PITX3, SLC4A4, HSPE1, TMEM14A, TSPAN1, PROCR, GRK2, TMEM176B, CRK, NREP, SLC1A3, CYP46A1,
MRPL13, S100A9, MT1X, NUDT9, UBE2L6, HP, GPR88, CD79B, AGAP1, CEACAM7, ADM, FRS2, SERPINB8, CLCA4, CD55, MRTO4, CHI3L1, DUSP1, SLC38A1, EIF4A3, ENPP2, PLAAT4, TMEM70, SGCE, SLC38A6,
COXFA4L2, GADD45G, DAB2, ACSL3, ITGBL1, BAG2, SH3TC1, ATP6V1C1, DEF8, MUC4, VCAM1, GRB14, DSP, MT1F, DYNLT1, PDCD10, TRAM1, MZB1, IL1R2, EREG, MALL, BLNK, LDHA, MOB4, CHEK2,
GOLT1B, SNX11, LACTB2, NAT1, MUC5B, SIRT3, ZNRD2, PLAAT3, UPK1B, VSIG4, FAM117A, PPFIA1, CLEC3B, KRT16, SETBP1, GALNT1, IFITM3, CILP, CPM, IFI30, SRSF10, LPAR1, RBM47, GJA1, PIK3C2A,
CRIP1, FKBP1A, UVRAG, ANGPTL4, UFD1, VPREB3, CLIC4, SUGCT, GPR37, PRKAR2B, TXN, CAPZA2, PRSS3, DOCK4, TMEM47, AKR1C1, MRPS28, SPON1, KLF9, WASL, MFAP5, RIT1, PI3, S100A2, DCTN6,
CARMIL1, MT3, PRSS23, PFN2, CTTN, TSPAN12, PSMC2, PTS, IFIT1, COMMD3, TPM2, FRMD4B, CD22, PLTP, COQ8A, PPP1CA, NFKBIA, RBX1, RALA, GOT1, BTG3, MT1H, MS4A6A, IFITM2
